Gene set: ADORA2A knockdown 96h PC3
Species: Homo sapiens
Database: Enrichr library L1000 Kinase and GPCR Perturbations
Set type: genes differentially expressed after knockdown, knockout, mutation or overexpression of the named gene
Resource: https://clue.io/

Up-regulated or higher (300):
AADAC, ABCC8, ACTL7B, ADCYAP1R1, ADRB1, ALPI, ALPL, AMBN, AMMECR1, ANGPT4, ANXA2P3, APBA1, APOBEC1, ARF1, ARK2N, ASCL1, ASIC3, ASTN1, ATF7, BAG5, BARX2, BMP3, BRF1, BTNL3, CACNG3,
CACNG5, CADPS2, CBLB, CBX6, CBX7, CCDC40, CCN1, CD164, CD226, CD28, CD63, CD7, CD8A, CDK5R2, CDKL1, CDKN2A, CFI, CHGA, CHRNA4, CIB1, CIB2, CIDEA, CLCN2, CLDN11, CLDN9,
CLIC3, CLSTN1, CNGB3, COL17A1, COPE, CREBBP, CRNN, CRTC1, CRYBG2, CRYGC, CTIF, CYP3A43, DCAKD, DGKB, DHRS9, DMRT1, DNM2, DOCK5, DPYSL4, DRC8, DRP2, DSN1, DTX2, DUSP14, ECE1,
EEF2, EHD4, EIF5B, EPHA3, ERICH1, EXOC2, FADS3, FAM120A, FAM182B, FAM66D, FAM76A, FAM89B, FBXO24, FGF8, FLJ20712, FNDC11, FOXD2, FRMD8, FRZB, GATAD2A, GDF11, GDPD5, GFRA2, GM2A, GP1BA,
GPR45, GPR6, GRAP2, GRIA4, GRIK5, GTF2F1, GTPBP4, GUSBP3, H2AC14, HCN2, HEATR1, HIVEP3, HMG20B, HNRNPA0, HOXA3, HSD17B3, HSD3B2, HTR1F, HTR7, HYDIN, IDH3B, IFNAR2, IFT57, IGFALS, IGKV1-5,
IGKV4-1, IL12RB1, IL1RN, INPP4A, IPO7, ITGAL, JAK3, KCNA4, KCNJ14, KCNQ3, KIAA0087, KIAA0319L, KIR3DL3, KMT2A, KRT19P2, KRT6A, KSR1, LARP4B, LCT, LIMK1, LINC00115, LINC02249, LIPC, LOC100127972, LOC100130741,
LOC399904, LOC730227, LOC79999, LY9, LZTS3, MAPK4, MBD2, MCTP2, ME2, MED18, MED31, MEX3D, MGC12488, MINDY2, MMP7, MMS19, MOK, MT1G, MTHFR, MUC7, MYBPC3, MYH15, MYO1C, MYO1E, MYO6,
MYT1, N4BP2L2-IT2, NDST1, NDUFAF5, NEUROD4, NEUROG1, NOP16, NR0B1, NR6A1, NTN1, OLAH, ONECUT2, OPRD1, OR10C1, OR7E19P, OTUB1, P2RX3, P2RY10, P4HB, PADI3, PCDH1, PDE4DIP, PDGFA, PDHB, PDX1,
PGLYRP4, PHF20L1, PHLDA3, PHLDB1, PKP1, PLEKHF1, POGLUT1, POU2AF1, POU2F2, PPID, PRAMEF12, PRKCA, PSG1, PTPRA, PTPRN2, RAI1, RASGRP2, RBFOX1, RBP3, REXO2, RFX1, RGR, RHOH, RNLS, RPAIN,
RPL10L, RPL17, RPL23AP32, RPL3, RPLP2, RPS2P45, SBNO1, SCIN, SCTR, SEC14L3, SEMA4F, SEMA5A, SENP7, SEPTIN6, SEZ6L, SFRP5, SH2D2A, SH3BP2, SIAH1, SIRT7, SLC12A4, SLC13A2, SLC15A1, SLC25A16, SLC6A11,
SLC7A2, SNAI1, SNAPC3, SND1-IT1, SOCS6, SOX15, SPATA31C2, SPHK1, SRPK2, STAB2, STK25, STMN3, STX18, SUGP1, SULT1E1, TAAR5, TAF4B, TAF9B, TAX1BP3, TBCD, TCP1, TGM3, TNIP3, TNS3, TNS4,
TNXB, TRAPPC10, TRAV8-3, TRMT9B, TSPAN32, TTC21B, TTC38, TUBB3, TUBGCP2, TXK, TXNRD3, USP22, UTY, VDAC3, VPS13A, VPS13C, VSX1, WDR45B, WDR70, XYLB, ZBTB7A, ZCCHC2, ZMYND10, ZNRF4, ZP2

Down-regulated or lower (300):
FES, CTDP1, UNC5C, NDUFB4, RPS21, ZFYVE21, RDH11, CRHR1, TAP2, GPR137, BBS4, RPS6KA6, ERP44, BCL2L14, FGB, KRT35, SFT2D2, HOXD9, MRPS14, IKBKB, SIKE1, WDR37, SLC7A8, ARHGAP11A, VAMP4,
ABHD3, IL23A, ZDHHC17, BET1, NAT2, GGT5, EXOSC2, DMXL1, BMPR2, UTP25, TRIP11, TIPRL, YBX2, COPS5, PAH, KLHL20, ATXN1, NPEPL1, ZNF276, GUCY2C, PPP1R7, DPF1, H4C13, BMP8A, DYRK1B,
RRH, GLS2, CKS1B, TARP, SNTB1, ATF7IP2, IL3, PSMB10, ZNF35, MED13, ABCB11, CNOT1, R3HCC1L, UMOD, RAP1B, GPC5, ENTPD3, VPS51, SAMD4A, CTLA4, PRSS1, GTF2A2, GLB1L, COX10, ATP11A,
HMGB1, DMC1, AAAS, ZNF350, SNED1, NRDE2, REL, SMARCD1, PMS2P1, PAPOLG, RPL9, ROR1, RLN1, LRCH1, PHLDA2, FOXP3, ABCF2, GABRR1, PAPOLB, ZCCHC8, PIWIL1, BCOR, MTO1, PRDM13, MLH1,
SNRNP70, LOC100507284, TTC12, ATAT1, RASSF9, ZWINT, MRPS2, LAPTM4A, ANKRD49, TNFSF8, EXTL3, GET1, ACSL3, CPSF4, PHTF1, CHRD, FHL3, H2AJ, ZNF75D, TERF1, MYL10, BAZ2B, ATP5MC3, EIF2B5, SLC22A8,
OR12D2, FUBP3, CAPN6, KAT6A, ERI2, SINHCAF, KAT8, ZNF480, RANBP3, ZNF214, TBKBP1, MBOAT2, ALG12, PCNX1, SGCA, ZC2HC1C, ARHGAP6, PRKD3, SZT2, NUSAP1, PKP4, TIA1, ENOPH1, STX6, RBBP6,
CDC37L1, SUZ12, NANS, KATNB1, SMG7, BACH1, KNTC1, PBLD, EVI2A, RTF2, FGF3, SLC10A3, RNF5, ZNF764, TSR2, CACNA2D3, RPS6KB2, DDX43, CLEC4A, LOC100287590, CEP162, IKZF3, RPS8, SLC67A2, CASP8AP2,
HIC1, NUFIP1, ZBTB3, CUZD1, MAGEC2, SORT1, TAF5, KIF22, ZFYVE16, MTCL2, TGS1, MED8, BCL7C, MLL4, POMT1, ERMAP, JAK2, ZBTB44, ALDH1A2, RBM19, TMEM43, RIMS2, SRR, ST3GAL6, KIF11,
DKK2, MCOLN3, KDM5C, MYRIP, FMO4, MTF2, CUL5, TRIM23, SLC26A4, PROX1, CD4, NUDT15, BMPR1A, DCAF15, RHO, PPP2R5A, VPS35L, ATAD2B, TM9SF4, ALPP, FKBPL, PPP2R1B, SVEP1, EIF2B4, DCLRE1B,
THAP7, CLMN, TBC1D13, ZNF510, ESF1, BLZF1, SETD4, RFC2, ZNF550, LGALS13, UBA3, SCG2, ROCK2, KCTD3, IRGC, CCDC70, ADRA2C, PLA2G6, POLE, MICU1, ACVR1B, C1orf159, ZKSCAN7, CCNB1, TDO2,
PRDX6, VPS54, ADAR, PSMA2, VIL1, YBX3, PLA2G3, GAN, DRG2, RPL7, INPP5E, BRWD1, TOGARAM1, PDE3B, BTBD7, BOLA1, HGSNAT, ITPR2, DHX30, STAT3, TRAPPC14, STX16, FCGR2C, PIK3IP1, FABP1,
PAOX, SLCO5A1, BTD, OLFML2B, HAL, HOXD10, PAFAH1B3, KIFC1, MYB, SLC38A4, BTBD18, HCFC1R1, FRAT1, SLC22A1, TNNI2, RAD51, SNX5, MAPKAPK5, HPN, FAM13B, MIPEP, CAMTA1, PDK2, SPRED2, CBX5
